Organism: Homo sapiens
Source: Harmonizome dataset LINCS L1000 CMAP Signatures of Differentially Expressed Genes for Small Molecules
Set type: small molecule perturbation
Association: gene-small molecule associations by differential expression of gene following small molecule perturbation
Measurement: gene expression by L1000 assay

Increased expression (14):
CAPG WDTC1 CYTH1 FN1 CDKN1A JUN HMGCS1 ABHD3 FOXO4 1060P11.3 TNFAIP3 VGLL4 HECA XYLT1

Decreased expression (2):
PTGS2, MYC

Gene list: BRD-A19248578_L5288-1MG_HT29_6.0_h_10.0_um
